HIVEP3
Homo sapiens, CM4AI KOLF21J CRISPRi Gene Perturbation Atlas, Harmonizome

Up-regulated genes (297):
ZMYND12, PLB1, PLAAT1, ACER1, YTHDC2, NPNT, PTCRA, ACKR3, PCDHGA3, CHRD, GP1BA, TENT5C, CIMIP7, PTGER4, GCSAM, MCFD2, PPP1R14C, GEM, PGGHG, PCDHA13, CAPS, SHC4, EDDM3A, CARD16, BPIFB4,
LAPTM4A, CDA, SGSH, SMIM5, FJX1, COL8A1, ABRA, RPL36A, PRH1, ALB, IHO1, SLC49A4, PVRIG, C11orf42, HAPLN2, AANAT, PTGS1, GK3, GLRX3, SLC30A2, ESAM, ZNF575, DRC5, MZT1, ITGA8,
GJA3, BRINP2, VCX3A, ITPKB, ZNRF4, GSS, ATP10B, ZNF383, RPS24, MORN5, SPMAP2L, DBX2, XPA, KCND3, ERCC6L2, LRRK2, TOPAZ1, NLRP7, TM4SF1, NUDT18, TMED6, CD274, MCHR1, WDR90, DHFR,
RXRG, TTC12, RAB13, SRPRB, EIF4B, TTC29, FMOD, NPIPB15, FBXO15, CITED1, MIGA2, SEMA3G, TIGIT, RAD51AP2, CT55, MBOAT4, CTAGE4, TUT4, LIPJ, AIFM3, C17orf78, SIRT1, UBE2D3, STEAP4, CELA2A,
ICAM4, EDN3, FPR1, HTR3B, SLC39A5, MAP6D1, FGF22, WNK4, TPRX1, S100A6, SCAF8, YIF1A, HSPA8, CDR2L, PDYN, ADRB2, NEU4, WNT9B, ZNF761, CFP, ADGRE3, ASPA, FAIM2, NT5DC4, C1QTNF9B,
FAM131C, ORM2, RD3, C11orf16, ALPK2, XCL1, JAML, LRRC15, EIF4E1B, SPDYE6, ZNF441, RNPEP, RAMP2, BST2, DAZL, TFF3, ARMH2, MAP6, BEAN1, CIBAR2, UBLCP1, LRIT3, NCSTN, VASH1, FGL2,
RPL10A, JSRP1, CHD3, UCP1, RSRC1, CRYBB3, AP3S1, SLC37A2, LRRC7, UCN, PSAP, CXorf58, P2RX6, VNN1, CCR6, VTCN1, CTRC, SHD, REPIN1, SBNO2, AACS, STK32A, MEAF6, LAMP5, CLDN5,
FNDC7, CYSTM1, ZNF92, KAT6B, PHLPP2, CD22, RTN4IP1, GPR78, THOC2, NYX, RNF150, YPEL4, KHDC1L, PNLIPRP3, H2BK1, VAV1, MMP28, RAVER1, NANOS2, RUFY4, ERN2, HMCES, NXF3, PLEKHG7, SLC22A14,
ABCG4, PDCD1LG2, DUSP15, ALOXE3, CLEC5A, ECEL1, SYT14, GNAT3, CARD6, SNCAIP, IL9R, IL1R1, CYP2F1, RASGRP2, SERPINB4, APLN, GOLGA4, MAP3K7CL, MSR1, ATP12A, P2RY13, SLC25A31, ADAMTSL1, FHOD3, GLT1D1,
AQP8, POLR3G, PRDM7, C4BPA, LRRC70, SLC39A4, IRX5, ZSCAN5B, ANKRD63, MPP4, GLOD5, ENDOU, DNA2, COL28A1, RBM11, BORCS8, SPATA25, SAT2, CACNG4, SAMD11, PCDHGA12, NAAA, DQX1, CRIP1, SLC16A4,
KHDC3L, NOTCH4, TNS4, HUS1B, CALR3, DNAJC10, CARF, CSN1S1, NDUFAF8, SLC6A3, HMGA1, IQANK1, M6PR, B4GALNT2, SLC40A1, MICA, CABP4, RGPD5, TERF1, ACKR1, ZNF225, TINAG, ISG15, FGF10, DYNLRB2,
BSND, OTOP2, HMGB3, PCDHGA2, CFAP74, SLC5A1, EMCN, LYPLA1, VSTM1, ZNF705D, PACRGL, CMTM2, IL17REL, CAPN8, RGS8, ARMS2, SLC5A8, ZSWIM7, SLC15A5, NPPA, DSPP, LRRC56
